Gene list: Belumosudil_SNU-423
Species: Homo sapiens
Database: Harmonizome dataset Tahoe Therapeutics Tahoe 100M Perturbation Atlas
Description: Belumosudil perturbation in SNU-423 cell line (Tahoe Therapeutics)
Set type: drug perturbation
Association: gene-drug perturbation associations by differential expression of gene following drug perturbation
Measurement: gene expression by RNA-seq

Increased expression (100):
- MYH9 (myosin heavy chain 9)
- HSP90AB1 (heat shock protein 90 alpha family class B member 1)
- NAMPT (nicotinamide phosphoribosyltransferase)
- THBS1 (thrombospondin 1)
- TRIO (trio Rho guanine nucleotide exchange factor)
- NAP1L1 (nucleosome assembly protein 1 like 1)
- HNRNPU (heterogeneous nuclear ribonucleoprotein U)
- TPT1 (tumor protein, translationally-controlled 1)
- AKAP12 (A-kinase anchoring protein 12)
- IGFN1 (immunoglobulin like and fibronectin type III domain containing 1)
- COL6A3 (collagen type VI alpha 3 chain)
- AHNAK (AHNAK nucleoprotein)
- DST (dystonin)
- HSP90AA1 (heat shock protein 90 alpha family class A member 1)
- NPM1 (nucleophosmin 1)
- HIVEP2 (HIVEP zinc finger 2)
- HNRNPA2B1 (heterogeneous nuclear ribonucleoprotein A2/B1)
- HIF1A (hypoxia inducible factor 1 subunit alpha)
- TNIP1 (TNFAIP3 interacting protein 1)
- PTMA (prothymosin alpha)
- MACF1 (microtubule actin crosslinking factor 1)
- ADM (adrenomedullin)
- TNFAIP3 (TNF alpha induced protein 3)
- HSP90B1 (heat shock protein 90 beta family member 1)
- CADM1 (cell adhesion molecule 1)
- KCNMA1 (potassium calcium-activated channel subfamily M alpha 1)
- CALR (calreticulin)
- VCAN (versican)
- SOD2 (superoxide dismutase 2)
- ITGB1 (integrin subunit beta 1)
- USP9X (ubiquitin specific peptidase 9 X-linked)
- DCBLD2 (discoidin, CUB and LCCL domain containing 2)
- ZNF292 (zinc finger protein 292)
- ACSL3 (acyl-CoA synthetase long chain family member 3)
- BIRC3 (baculoviral IAP repeat containing 3)
- CDH13 (cadherin 13)
- NAV2 (neuron navigator 2)
- CANX (calnexin)
- OGA (O-GlcNAcase)
- CEP250 (centrosomal protein 250)
- MKI67 (marker of proliferation Ki-67)
- SRGN (serglycin)
- ATP13A3 (ATPase 13A3)
- SPTBN1 (spectrin beta, non-erythrocytic 1)
- CD44 (CD44 molecule (IN blood group))
- PPP1R15A (protein phosphatase 1 regulatory subunit 15A)
- DNAJC5 (DnaJ heat shock protein family (Hsp40) member C5)
- ABCA1 (ATP binding cassette subfamily A member 1)
- ANKRD1 (ankyrin repeat domain 1)
- TPM4 (tropomyosin 4)
- EPB41L2 (erythrocyte membrane protein band 4.1 like 2)
- INHBA (inhibin subunit beta A)
- NEDD4L (NEDD4 like E3 ubiquitin protein ligase)
- APLP2 (amyloid beta precursor like protein 2)
- IER3 (immediate early response 3)
- SET (SET nuclear proto-oncogene)
- CXCL8 (C-X-C motif chemokine ligand 8)
- CALM2 (calmodulin 2)
- ENO1 (enolase 1)
- PHF3 (PHD finger protein 3)
- FMNL2 (formin like 2)
- SQSTM1 (sequestosome 1)
- EIF3A (eukaryotic translation initiation factor 3 subunit A)
- IRAK2 (interleukin 1 receptor associated kinase 2)
- POTEF (POTE ankyrin domain family member F)
- ANKRD11 (ankyrin repeat domain 11)
- UGCG (UDP-glucose ceramide glucosyltransferase)
- WTAP (WT1 associated protein)
- QKI (QKI, KH domain containing RNA binding)
- ANLN (anillin, actin binding protein)
- EEF1A1 (eukaryotic translation elongation factor 1 alpha 1)
- TNPO1 (transportin 1)
- RPL14 (ribosomal protein L14)
- CCBE1 (collagen and calcium binding EGF domains 1)
- PRRC2C (proline rich coiled-coil 2C)
- MLPH (melanophilin)
- BASP1 (brain abundant membrane attached signal protein 1)
- TPM1 (tropomyosin 1)
- ZMIZ1 (zinc finger MIZ-type containing 1)
- ABTB2 (ankyrin repeat and BTB domain containing 2)
- RPS8 (ribosomal protein S8)
- AFDN (afadin, adherens junction formation factor)
- ERBIN (erbb2 interacting protein)
- EPS8 (EGFR pathway substrate 8, signaling adaptor)
- HNRNPH1 (heterogeneous nuclear ribonucleoprotein H1)
- DEK (DEK proto-oncogene)
- JAK1 (Janus kinase 1)
- HNRNPK (heterogeneous nuclear ribonucleoprotein K)
- BNIP3 (BCL2 interacting protein 3)
- SFTPA2 (surfactant protein A2)
- ALCAM (activated leukocyte cell adhesion molecule)
- SYNCRIP (synaptotagmin binding cytoplasmic RNA interacting protein)
- EIF4G1 (eukaryotic translation initiation factor 4 gamma 1)
- MYOF (myoferlin)
- SF3B2 (splicing factor 3b subunit 2)
- YWHAE (tyrosine 3-monooxygenase/tryptophan 5-monooxygenase activation protein epsilon)
- YWHAG (tyrosine 3-monooxygenase/tryptophan 5-monooxygenase activation protein gamma)
- FUS (FUS DNA/RNA binding protein)
- KDM3A (lysine demethylase 3A)
- PRKDC (protein kinase, DNA-activated, catalytic subunit)

Decreased expression (100):
- GAPDH (glyceraldehyde-3-phosphate dehydrogenase)
- FTH1 (ferritin heavy chain 1)
- FTL (ferritin light chain)
- MARCKS (myristoylated alanine rich protein kinase C substrate)
- EGR1 (early growth response 1)
- IGFBP3 (insulin like growth factor binding protein 3)
- LOC112694756 (uncharaterized LOC112694756)
- TMSB10 (thymosin beta 10)
- TAPBP (TAP binding protein)
- IQCJ-SCHIP1 (IQCJ-SCHIP1 readthrough)
- EDIL3 (EGF like and discoidin domains 3)
- NDRG1 (N-myc downstream regulated 1)
- HLA-B (major histocompatibility complex, class I, B)
- VCL (vinculin)
- TXNIP (thioredoxin interacting protein)
- CTSD (cathepsin D)
- VMP1 (vacuole membrane protein 1)
- HLA-A (major histocompatibility complex, class I, A)
- TIMP2 (TIMP metallopeptidase inhibitor 2)
- NABP1 (nucleic acid binding protein 1)
- LDHA (lactate dehydrogenase A)
- LOX (lysyl oxidase)
- MORF4L2 (mortality factor 4 like 2)
- PNRC1 (proline rich nuclear receptor coactivator 1)
- RPLP1 (ribosomal protein lateral stalk subunit P1)
- GLIS3 (GLIS family zinc finger 3)
- GPC6 (glypican 6)
- VDAC1 (voltage dependent anion channel 1)
- ATXN1 (ataxin 1)
- PHLDB2 (pleckstrin homology like domain family B member 2)
- IFITM3 (interferon induced transmembrane protein 3)
- DEPP1 (DEPP autophagy regulator 1)
- CITED2 (Cbp/p300 interacting transactivator with ED-rich tail 2)
- UBC (ubiquitin C)
- VIM (vimentin)
- ABL2 (ABL proto-oncogene 2, non-receptor tyrosine kinase)
- PHLDA1 (pleckstrin homology like domain family A member 1)
- ZSWIM6 (zinc finger SWIM-type containing 6)
- C6orf62 (chromosome 6 open reading frame 62)
- BTG1 (BTG anti-proliferation factor 1)
- TSC22D2 (TSC22 domain family member 2)
- RPS19 (ribosomal protein S19)
- TNS3 (tensin 3)
- C3 (complement C3)
- BICC1 (BicC family RNA binding protein 1)
- BSG (basigin (Ok blood group))
- ARF4 (ARF GTPase 4)
- LGALS3BP (galectin 3 binding protein)
- ENO2 (enolase 2)
- KLF12 (KLF transcription factor 12)
- MT1X (metallothionein 1X)
- EPAS1 (endothelial PAS domain protein 1)
- HLA-E (major histocompatibility complex, class I, E)
- SLC38A2 (solute carrier family 38 member 2)
- CCNL1 (cyclin L1)
- NCOA7 (nuclear receptor coactivator 7)
- SNX14 (sorting nexin 14)
- AGRN (agrin)
- WBP2 (WW domain binding protein 2)
- IFITM1 (interferon induced transmembrane protein 1)
- RAB7A (RAB7A, member RAS oncogene family)
- HDAC9 (histone deacetylase 9)
- EIF1 (eukaryotic translation initiation factor 1)
- BPTF (bromodomain PHD finger transcription factor)
- INTS6 (integrator complex subunit 6)
- TFPI (tissue factor pathway inhibitor)
- RPS4X (ribosomal protein S4 X-linked)
- PRR16 (proline rich 16)
- FOXO3 (forkhead box O3)
- TUT7 (terminal uridylyl transferase 7)
- RPL28 (ribosomal protein L28)
- SEC24A (SEC24 homolog A, COPII component)
- NFAT5 (nuclear factor of activated T cells 5)
- ASTN2 (astrotactin 2)
- SHOC2 (SHOC2 leucine rich repeat scaffold protein)
- PPDPF (pancreatic progenitor cell differentiation and proliferation factor)
- P4HB (prolyl 4-hydroxylase subunit beta)
- PALLD (palladin, cytoskeletal associated protein)
- GRN (granulin precursor)
- BRD2 (bromodomain containing 2)
- PKM (pyruvate kinase M1/2)
- RPL30 (ribosomal protein L30)
- DIAPH2 (diaphanous related formin 2)
- RPLP0 (ribosomal protein lateral stalk subunit P0)
- RPL39 (ribosomal protein L39)
- WASF2 (WASP family member 2)
- ROBO1 (roundabout guidance receptor 1)
- NUFIP2 (nuclear FMR1 interacting protein 2)
- MBNL1 (muscleblind like splicing regulator 1)
- MAGI2 (membrane associated guanylate kinase, WW and PDZ domain containing 2)
- METTL15 (methyltransferase 15, mitochondrial 12S rRNA N4-cytidine)
- RPL35A (ribosomal protein L35a)
- HILPDA (hypoxia inducible lipid droplet associated)
- SCARB1 (scavenger receptor class B member 1)
- SNX3 (sorting nexin 3)
- GRIN2A (glutamate ionotropic receptor NMDA type subunit 2A)
- CYB5R3 (cytochrome b5 reductase 3)
- PHIP (PHIP subunit of CUL4-Ring ligase complex)
- ZNF207 (zinc finger protein 207)
- UBE2D2 (ubiquitin conjugating enzyme E2 D2)
